Organism: Homo sapiens
Source: Harmonizome dataset Tahoe Therapeutics Tahoe 100M Perturbation Atlas
Set type: drug perturbation
Association: gene-drug perturbation associations by differential expression of gene following drug perturbation
Measurement: gene expression by RNA-seq

Increased expression (100):
- MT2A (metallothionein 2A)
- SMAD3 (SMAD family member 3)
- GAPDH (glyceraldehyde-3-phosphate dehydrogenase)
- SIPA1L1 (signal induced proliferation associated 1 like 1)
- TGM2 (transglutaminase 2)
- EFNA5 (ephrin A5)
- CD44 (CD44 molecule (IN blood group))
- MYC (MYC proto-oncogene, bHLH transcription factor)
- DOCK5 (dedicator of cytokinesis 5)
- NAV2 (neuron navigator 2)
- EGFR (epidermal growth factor receptor)
- OSMR (oncostatin M receptor)
- DSCAM (DS cell adhesion molecule)
- RPS12 (ribosomal protein S12)
- PALM2AKAP2 (PALM2 and AKAP2 fusion)
- ZBTB20 (zinc finger and BTB domain containing 20)
- KSR1 (kinase suppressor of ras 1)
- IMMP2L (inner mitochondrial membrane peptidase subunit 2)
- AKAP9 (A-kinase anchoring protein 9)
- NPC1 (NPC intracellular cholesterol transporter 1)
- PITPNC1 (phosphatidylinositol transfer protein cytoplasmic 1)
- EEF2 (eukaryotic translation elongation factor 2)
- RBMS3 (RNA binding motif single stranded interacting protein 3)
- BACE2 (beta-secretase 2)
- RPS19 (ribosomal protein S19)
- GFPT2 (glutamine--fructose-6-phosphate transaminase 2)
- TMTC2 (transmembrane O-mannosyltransferase targeting cadherins 2)
- MCL1 (MCL1 apoptosis regulator, BCL2 family member)
- FAM20C (FAM20C golgi associated secretory pathway kinase)
- ZC3H12C (zinc finger CCCH-type containing 12C)
- RAD51B (RAD51 paralog B)
- ECE1 (endothelin converting enzyme 1)
- SKAP2 (src kinase associated phosphoprotein 2)
- PPFIBP1 (PPFIB scaffold protein 1)
- DUSP5 (dual specificity phosphatase 5)
- MYO10 (myosin X)
- BPTF (bromodomain PHD finger transcription factor)
- SLC6A6 (solute carrier family 6 member 6)
- PTPRM (protein tyrosine phosphatase receptor type M)
- ACTG1 (actin gamma 1)
- VEGFA (vascular endothelial growth factor A)
- BRD2 (bromodomain containing 2)
- MEIS1 (Meis homeobox 1)
- RPL13A (ribosomal protein L13a)
- GALNT2 (polypeptide N-acetylgalactosaminyltransferase 2)
- RPS6 (ribosomal protein S6)
- DAB2 (DAB adaptor protein 2)
- KLF6 (KLF transcription factor 6)
- SHB (SH2 domain containing adaptor protein B)
- SYAP1 (synapse associated protein 1)
- HIVEP2 (HIVEP zinc finger 2)
- RPL36 (ribosomal protein L36)
- ATP2B4 (ATPase plasma membrane Ca2+ transporting 4)
- IL1R1 (interleukin 1 receptor type 1)
- EPAS1 (endothelial PAS domain protein 1)
- SAMD4A (sterile alpha motif domain containing 4A)
- GDI2 (GDP dissociation inhibitor 2)
- RPL37A (ribosomal protein L37a)
- RPS2 (ribosomal protein S2)
- FER (FER tyrosine kinase)
- CD59 (CD59 molecule (CD59 blood group))
- NCOA7 (nuclear receptor coactivator 7)
- RBM25 (RNA binding motif protein 25)
- ITPR2 (inositol 1,4,5-trisphosphate receptor type 2)
- RPL27 (ribosomal protein L27)
- RPL23 (ribosomal protein L23)
- LUZP1 (leucine zipper protein 1)
- ANGPTL4 (angiopoietin like 4)
- BASP1 (brain abundant membrane attached signal protein 1)
- HIF1A (hypoxia inducible factor 1 subunit alpha)
- ZC3H6 (zinc finger CCCH-type containing 6)
- RPL5 (ribosomal protein L5)
- KIAA1328 (KIAA1328)
- NSUN6 (NOP2/Sun RNA methyltransferase 6)
- BCAS3 (BCAS3 microtubule associated cell migration factor)
- SRRM2 (serine/arginine repetitive matrix 2)
- ADAMTS14 (ADAM metallopeptidase with thrombospondin type 1 motif 14)
- MMP2 (matrix metallopeptidase 2)
- RPL11 (ribosomal protein L11)
- RPLP2 (ribosomal protein lateral stalk subunit P2)
- TGFB2 (transforming growth factor beta 2)
- TUT7 (terminal uridylyl transferase 7)
- MTERF1 (mitochondrial transcription termination factor 1)
- RPL3 (ribosomal protein L3)
- CEP250 (centrosomal protein 250)
- RPL12 (ribosomal protein L12)
- CD55 (CD55 molecule (Cromer blood group))
- HELZ2 (helicase with zinc finger 2)
- YBX3 (Y-box binding protein 3)
- RPL30 (ribosomal protein L30)
- MYH9 (myosin heavy chain 9)
- KIAA1217 (KIAA1217)
- SDC4 (syndecan 4)
- ATP5MC2 (ATP synthase membrane subunit c locus 2)
- SPRED1 (sprouty related EVH1 domain containing 1)
- SCAPER (S-phase cyclin A associated protein in the ER)
- FHL2 (four and a half LIM domains 2)
- ARHGAP26 (Rho GTPase activating protein 26)
- HEG1 (heart development protein with EGF like domains 1)
- RPS29 (ribosomal protein S29)

Decreased expression (100):
HSPA5, HSP90B1, ITPR1, UBR5, FN1, RICTOR, PDE4D, MEF2A, RBPJ, ERO1A, TMSB10, UBA6, VIM, DLG1, FAM13A, SDK1, IGFBP3, RAB1A, KDM3A, FTL, RIOK3, MARCKS, PTMA, PARP8, GRB10,
NPEPPS, USP3, ABCA1, RBM39, PCBP2, WAC, HMGA2, PDIA3, CAMK1D, NAP1L1, S100A6, NDRG1, SOD2, SCD, PIAS2, SERPINE2, KDM2A, RAI14, SLC5A3, SETD5, DDIT3, PTPN12, ZFP36L1, FHIP1A, PLOD2,
MAP3K2, TFPI2, STC1, CXCL8, MAP1B, HILPDA, PDK3, CDH13, NAMPT, AP3S1, ITCH, APBB2, PLIN2, KCNMA1, NGLY1, BCAT1, RPS6KA3, SNX9, ELL2, PTGS2, KCMF1, PDGFA, PIK3C2A, SPAG9, RAB6A,
ESYT2, EPS8, GPC6, HELZ, P4HA1, DYRK1A, ASPH, BTG1, QKI, CDH2, ATP13A3, CNOT2, MARCHF6, LDHA, ZFAND3, KMT2C, EDIL3, MTSS1, INSIG1, ITGA2, HNRNPU, BIRC6, TANC2, OXSR1, PTK2

Gene set: Esmolol (hydrochloride)_NCI-H1792
Esmolol (hydrochloride) perturbation in NCI-H1792 cell line (Tahoe Therapeutics)
